Silenced gene: PNMA1
Species: Homo sapiens
Database: CM4AI KOLF21J CRISPRi Gene Perturbation Atlas, Harmonizome

Up-regulated genes (257):
ABCB11, ABCC11, ABHD16B, ACTB, ADAD2, ADAMTS8, ADCY10, ADD3, ADRA2A, AIFM1, AKNAD1, AKR7L, ALKAL1, ANGPT4, ANXA1, APOBEC4, APOE, AQP9, ARAP3, ASAH2, ASCL3, BCL2L12, BMP3, C10orf105, C14orf93,
C19orf85, C1GALT1C1L, C1QL2, C1QTNF9, C2CD4A, C8orf82, C8orf90, C9orf152, CBX8, CD22, CD6, CD68, CHRDL2, CHRFAM7A, CHRND, CIBAR2, CLEC17A, CLEC5A, CNR2, CPA6, CPLANE1, CPLX1, CRIPT, CTSW, CYP2C19,
DAO, DAPK3, DBH, DCPS, DEFB134, DES, DHRS9, DIO3, DNAAF19, DNAJC5B, DNMT3L, DPP8, DPRX, DUSP29, DYNAP, EBAG9, ECD, EFHC2, ENC1, EPO, FGF21, FPR1, FRG2C, GABRA1, GABRA4,
GBA1, GCFC2, GCHFR, GET1, GGACT, GGT6, GPR6, GSTT2B, GTF2E1, H2BK1, HAPSTR1, HCRTR1, HIC1, HMX3, HS2ST1, HS3ST6, HTR6, HUS1B, IL17D, IL19, INSRR, IRX4, ISX, JAML, KCNA2,
KCNMB1, KDM7A, KHDC1, KIF14, KIF20A, KLHDC7B, KLK15, LAPTM4B, LBX2, LDB1, LGALS2, LGALS7B, LIMS3, LIPJ, LLPH, LMO1, LRG1, LRRC74A, LRRIQ4, LRRN4CL, LY6S, MB, MEIG1, MEIOSIN, MEIS2,
MEOX1, MINDY4B, MMP20, MMP28, MORF4L2, MOS, MPIG6B, MRPL4, MTHFR, MTNR1B, MYH6, MYL10, MYLK4, MYO1A, NCKAP1L, NCSTN, NEUROD1, NIPAL4, NOA1, NPHP1, NPIPA9, NT5C1A, NUTM2F, NXPH4, OCM,
OPN1SW, OR4D9, OR52E6, P2RX3, P2RX5, P2RY6, PARP15, PARP3, PARVG, PCDHGB5, PDLIM4, PDXK, PFN4, PIMREG, PLCZ1, PLEKHG7, POLR2J2, POTEI, PRSS27, PSCA, PTGFR, PTK6, PTPN20, PTPRQ, RAC1,
RAG1, RAMP2, RBP5, RFX6, RGPD3, RGPD4, RGSL1, RIIAD1, RPL18, RPL35, RPL7A, S100A10, S1PR2, SAMD5, SCRT1, SDR9C7, SEC23B, SEL1L2, SEPTIN8, SERPIND1, SEZ6L, SLC10A5, SLC11A1, SLC1A6, SLC22A16,
SLC32A1, SLC38A8, SLC39A14, SLC39A2, SLC7A9, SMYD1, SNW1, SP5, SPATA9, SST, ST18, SULT2A1, SUPT20HL1, TAL1, TBC1D3L, TCAP, TDRD9, TEKT1, TEKT2, TESPA1, TEX12, TGM1, TIMD4, TIMM10B, TIMM23B,
TMCO2, TMEM151A, TMEM184A, TMEM212, TMEM86A, TRIM55, TRIML2, TRPM5, TSC22D4, TSSK4, TTC9B, TUBB3, TXNDC8, TYR, USH1G, UTS2, VGLL2, VGLL4, VIRMA, VMA22, WDR64, WDR97, WFDC9, WNT7B, ZBED5,
ZBTB20, ZCCHC12, ZFP57, ZNF534, ZNF569, ZNF571, ZNF99
